Gene set: GSE176118 0 V 1 METFORMIN MOUSE
Species: Mus musculus
Database: Enrichr library RummaGEO DrugPerturbations 2025
Study: GSE176118
Set type: genes differentially expressed after treatment with a drug or compound
Resource: https://rummageo.com/

Up-regulated or higher (6):
- Agt (angiotensinogen)
- Endog (endonuclease G)
- Muc1 (mucin 1, transmembrane)
- Oxct1 (3-oxoacid CoA transferase 1)
- Prss53 (serine protease 53)
- Rhoj (ras homolog family member J)

Down-regulated or lower (7):
Ace2 Chi3l1 Cyp1a1 Hpn Lcn2 Nopchap1 Trpv6
